# SHKBP1

Organism: Homo sapiens
Source: CM4AI KOLF21J CRISPRi Gene Perturbation Atlas, Harmonizome

Up-regulated genes (216):
ACAD8 ACKR5 ACOT1 ACTRT1 ADAM8 ADGRE3 ADGRF1 ADTRP AHSG AKAIN1 ALDH3B1 ANGPTL7 ANKRD29 ANKRD33 ANXA1 APBA3 ARFGAP1 ARHGAP24 ARL14EPL ATP13A2 ATP5MGL B3GNT6 BBS5 BCOR BRINP3
BTNL9 C2CD4A C2orf78 C3AR1 CACNG3 CARD18 CARD6 CARHSP1 CCDC17 CCDC92B CCL27 CCNI2 CD274 CDCP2 CEACAM20 CEACAM8 CELA1 CH25H CHRM1 CIDEA CIMIP2C CLDN34 CLIP4 CMPK2 CNGB1
CNTF CNTNAP3 CNTNAP4 COX7B2 COXFA4L2 CPB2 CRYGB CSF3R CST1 CTNNA2 DEFB124 DKK1 DLK2 DLL4 DNASE2B DRC5 DUOX2 DUSP14 EFCAB12 ENTPD3 EOMES EPPIN EREG ERG ESRP2
EXOC3L4 FAM181B FAM209A FER1L6 FGD2 FGF7 FGL2 FYB1 GABRD GATA2 GATAD2B GBP2 GCOM1 GFI1 GIMAP4 GLUD2 GOLGA8N GOLGA8Q GPR83 GTPBP10 H3-5 HOXB3 HPSE2 HS3ST1 HSFX3
HSPB7 IDO1 IL16 INHBC ITGAX ITGBL1 KCNE1 KCNJ15 KRT3 LGALS2 LMX1B LOC122539214 LYVE1 MAB21L1 MAJIN MARCO MC5R MCEMP1 MRC1 MYL3 MYT1L NIPAL4 NOTCH2NLB NPFF NR4A3
NRBP2 NTRK1 NUP43 OAS2 OLIG2 OR52N1 OXGR1 P2RX7 P2RY10 PADI1 PAX4 PAX9 PCDHA3 PCDHA5 PCDHGB1 PDCD4 PDIA5 PGPEP1L PGR PLA2G1B PPP1R14D PPP1R26 PRB4 PRND PRRT1B
PRRX2 PRSS33 PTGER1 PTGS1 RAX RGS13 RHCG RIMBP2 RNF17 RNF183 ROS1 RS1 RTRAF RXFP2 SALL3 SCRT1 SELPLG SERPINB2 SERPINB5 SIRT1 SLC10A6 SLC22A7 SLC30A2 SLC30A4 SMPD1
SNX5 SOX1 SPINK4 SPMAP2L SPMIP1 SRGN SSR4 SSTR5 STARD6 STK32B STMND1 STRAP SUN3 SYTL5 TAFAZZIN TAS2R42 TAS2R60 TBC1D28 TBX3 TFAP2B TGM6 TMEM212 TP63 TPRX1 TRAF6
TRIM77 TSPAN8 TTC12 TTC9B TTLL2 TYR UCP1 UTS2R VIT VPREB3 WNT7B WT1 XKR3 XKR6 ZNF148 ZNF705D
